# BRD-K99681648

Organism: Homo sapiens
Source: Harmonizome dataset LINCS L1000 CMAP Chemical Perturbation Consensus Signatures
Set type: small molecule perturbation
Association: gene-small molecule associations by differential expression of gene following small molecule perturbation
Measurement: gene expression by L1000 assay

Increased expression (258):
TSN, FAT1, PRSS21, FXYD5, ECHDC3, PYCR1, DAP, PSMB1, NUDC, MCM3, CNKSR1, COASY, FMO2, ADAMTSL4, TMEM231, RNPEP, HDHD5, FGF20, NR2F6, PFDN2, TPBG, DNMT1, EMILIN2, SLC5A7, RTL8A,
CHD4, B4GALNT1, DHX38, SEC13, STX4, DRD5, RGSL1, NIT1, GPX4, GOLGA2, CFAP298, ADAMTS3, DENND6B, UBXN7, LRFN4, GAGE1, KRT19, SGK2, AP1M2, SERP1, HIPK2, DUS2, PTPN18, CYP26A1, GALE,
PHACTR4, DNPH1, KRT18, HTATSF1, ILF3, CUL7, LPCAT3, EIF3I, BSPRY, PDGFC, LRRN2, LYPLA2, PSMB8, MRPL12, GMIP, PSMC3, KIR2DS4, GRPR, EBNA1BP2, ANP32E, RFXANK, CACNG5, TRAPPC6A, DRAP1, QRSL1,
KRT8, PRDM13, DDX19A, CTSC, SSR2, NAA11, FAM32A, ISYNA1, ADAT1, TARS2, SPANXD, DLG3, PPP1R9A, ANKRD6, HS2ST1, TCOF1, TAFAZZIN, CYP4B1, RFX3, CYB5B, PAPSS1, SLC11A1, WFDC2, DNAH6, EPCAM,
PCBD1, CDK16, FAM66D, OPRPN, ECH1, AQP7, VAV1, CELSR1, DPEP1, DHX9, GPRIN2, NCSTN, PBX1, CD2BP2, YIPF2, SLC29A2, RRP1, CDC123, CDK20, STAT3, LRRC61, EIF2B3, NOD1, TBL3, SLC1A6,
FARP1, NFE2L3, RGL2, SNX13, ORAI3, SLC66A1, MST1R, PEF1, ULBP1, HDAC9, HSPG2, DNAI7, TRAM2, OR2F1, B4GALT2, POLR1C, GPR6, PSMB7, TUB, TNPO3, RNF24, PLEKHS1, PODXL, TCIRG1, GOLM1,
TJP3, SCRN1, DDX21, FAM184A, MAGEA11, PA2G4, CD36, IQCK, KRT17, CDK5RAP2, ENPEP, BCORL1, KTN1, TNNI3, FRK, AGRN, DLK2, COPZ1, ZNF324B, ZMYND8, HDGF, CST2, FTO, ZNF638, FNBP1L,
DRD1, GRIA1, NCF2, UBAP2L, OTUB1, CST1, FAM50A, LAPTM4B, PPP1R26, PIH1D1, PTPRU, ANP32B, SERPINA1, CIITA, ELANE, NOTCH4, MAGEA3, HOXA2, ANXA1, EFHC1, CST5, EIF2B5, ERVMER34-1, G6PD, FABP6,
SLC25A24, TLX1, SART1, SLC35E1, PTAFR, NDUFS2, CPA3, TCF20, SNRPA, CNTN5, HCP5, ALDH3A1, C3AR1, PRPF3, MYB, TMED1, TRAF3IP2, GABRP, NCF4, CHMP2A, STX10, LRP12, PDXDC1, F8, ACOT13,
PLPP2, NFIX, EPS8L2, IL27RA, MAGEC1, KALRN, WWP2, EPB41L1, SLC7A7, EDC4, KIF25, SMARCB1, PPID, AGPAT2, MECR, TDRD12, PKP2, OR12D2, MPST, METTL25B, HLA-DRB6, POLE3, CIAO2B, SF3B2, NEBL,
CEACAM4, GMPS, PDCD5, H6PD, UGP2, UBE2I, SLC67A1, ZNF415

Decreased expression (226):
CCNB2, DNAH17, RABIF, TIMM22, MLH3, TLK2, BEST1, PIPOX, NXPE3, SAYSD1, HUS1, PRKACB, DAAM1, PPP2R2B, PPM1D, FANCI, CRYBG3, SPOCK1, MED13, NACAD, ZCCHC4, SBNO1, HOXB13, CANT1, PSMC3IP,
MTMR9, KLK3, ZNF536, MPHOSPH9, GLT8D2, PARP11, SEC14L5, ZNF202, SERPINF1, DHRS7, SHROOM2, MRPL36, TGS1, PSPC1, FIS1, CKAP2, NDUFA2, UPK3A, ARMC8, H2AC6, TLE1, CCP110, DACT1, LYPD3, NKAPD1,
PBRM1, NYX, NALF1, TAF4, DET1, JAM3, PPCDC, ARHGAP22, MINDY2, MATN3, STOML1, LOC283683, MAFB, SACS, KCTD12, CD160, C2orf42, PRKCA, NINJ2, LUZP1, RFC5, FAM13B, C2CD5, EPB42, TMEM115,
WDCP, CEP135, RB1CC1, RPIA, FNDC8, LAMP5, PARPBP, TNFSF4, MRPL52, BEAN1, NDRG1, CRISPLD2, PPY, PARP8, PPP2R5E, SRPK2, PPP1R12A, HSPA1L, MAG, TSC22D2, CLINT1, LIM2, APOC2, WASL, ZBTB10,
CD28, RPS14P3, CNN1, ACSM1, FAXDC2, ZNF365, IZUMO4, FOLH1B, UBXN2B, SLC35D1, NPY, RNMT, FRZB, CEP192, CALCA, ZNF556, ACP3, ATP8A1, NUDT9, CCNE2, POLR3F, NAA16, NKX3-1, RPL36, MBNL2,
SORL1, LY6D, PLIN4, ATF2, PPP1CC, PDIA2, MAL, SNAP91, SFRP4, PURA, PTTG1, RNF38, POP5, PLK4, PRMT2IP, DNMT3B, LGALS2, SLC4A1, UBE2Z, ATAD2, YARS2, KLK2, ZWILCH, VSIG10, KCNK12,
GCGR, HAGH, SETD2, RNASEH2B, GAP43, KLHL18, GAS7, FLT3, SUCO, STMN1, CAMK2N1, COX11, GPATCH2, TMEM184C, SCAPER, CWH43, CPE, STK38L, ATF5, COPS7A, PRUNE2, PNMA1, CLCA2, CUL2, RGS17,
TMEM33, OCRL, HMMR, SATB2, FMO5, NEK4, C3orf52, SNHG32, AKAP10, HAND2, RDH14, TTTY15, RRM2, SYT11, TOP1, C21orf91, SLC25A32, AUNIP, GID4, SLC4A8, RABL3, ABRAXAS2, PAH, DEGS1, SEPTIN6,
PINLYP, MRPS18C, UGT2A3, ZNF770, ATOX1, MCF2, AOC1, NEFM, PTGDS, RPAIN, NRIP1, F10, ZMYM2, BLM, HAPLN2, NUSAP1, PRKCH, CSDC2, UBAP1, HCRT, CYP7A1, APPL1, POLQ, BBX, NLRP3,
TUBD1
